Organism: Homo sapiens
Source: Enrichr library LINCS L1000 Chem Pert
Set type: genes differentially expressed after treatment with a drug or compound
Resource: https://clue.io/

Up-regulated or higher (72):
- ABHD6 (abhydrolase domain containing 6, acylglycerol lipase)
- AGR2 (anterior gradient 2, protein disulphide isomerase family member)
- AKR1C3 (aldo-keto reductase family 1 member C3)
- ALDH1A1 (aldehyde dehydrogenase 1 family member A1)
- ANPEP (alanyl aminopeptidase, membrane)
- APOC1 (apolipoprotein C1)
- APOE (apolipoprotein E)
- ASNS (asparagine synthetase (glutamine-hydrolyzing))
- BAG3 (BAG cochaperone 3)
- BEX1 (brain expressed X-linked 1)
- CALML4 (calmodulin like 4)
- CAST (calpastatin)
- CD44 (CD44 molecule (IN blood group))
- COL1A2 (collagen type I alpha 2 chain)
- COL3A1 (collagen type III alpha 1 chain)
- CTSE (cathepsin E)
- CXCL5 (C-X-C motif chemokine ligand 5)
- DAB2 (DAB adaptor protein 2)
- DDIT4 (DNA damage inducible transcript 4)
- DKK1 (dickkopf Wnt signaling pathway inhibitor 1)
- DNAJB1 (DnaJ heat shock protein family (Hsp40) member B1)
- DPEP1 (dipeptidase 1)
- DUSP22 (dual specificity phosphatase 22)
- DUSP3 (dual specificity phosphatase 3)
- EPB41L3 (erythrocyte membrane protein band 4.1 like 3)
- FCGBP (Fc gamma binding protein)
- H2BC8 (H2B clustered histone 8)
- HEPH (hephaestin)
- HERPUD1 (homocysteine inducible ER protein with ubiquitin like domain 1)
- HLA-B (major histocompatibility complex, class I, B)
- HLA-C (major histocompatibility complex, class I, C)
- HSPA1A (heat shock protein family A (Hsp70) member 1A)
- HSPA6 (heat shock protein family A (Hsp70) member 6)
- HSPA8 (heat shock protein family A (Hsp70) member 8)
- HSPH1 (heat shock protein family H (Hsp110) member 1)
- IER5 (immediate early response 5)
- IFI27 (interferon alpha inducible protein 27)
- IL1R2 (interleukin 1 receptor type 2)
- KCTD12 (potassium channel tetramerization domain containing 12)
- KDELR3 (KDEL endoplasmic reticulum protein retention receptor 3)
- KRT19 (keratin 19)
- LAPTM5 (lysosomal protein transmembrane 5)
- LGALS4 (galectin 4)
- LYZ (lysozyme)
- MS4A6A (membrane spanning 4-domains A6A)
- MSX1 (msh homeobox 1)
- NEAT1 (nuclear paraspeckle assembly transcript 1)
- PAN2 (poly(A) specific ribonuclease subunit PAN2)
- POSTN (periostin)
- PSMB8 (proteasome 20S subunit beta 8)
- PSMB9 (proteasome 20S subunit beta 9)
- RARRES1 (retinoic acid receptor responder 1)
- REG1A (regenerating family member 1 alpha)
- RNASE1 (ribonuclease A family member 1, pancreatic)
- RPS4Y1 (ribosomal protein S4 Y-linked 1)
- SAMSN1 (SAM domain, SH3 domain and nuclear localization signals 1)
- SAT1 (spermidine/spermine N1-acetyltransferase 1)
- SERPINA1 (serpin family A member 1)
- SFTPA2 (surfactant protein A2)
- SLC7A7 (solute carrier family 7 member 7)
- SPINK1 (serine peptidase inhibitor Kazal type 1)
- SPRY2 (sprouty RTK signaling antagonist 2)
- SRC (SRC proto-oncogene, non-receptor tyrosine kinase)
- SRGN (serglycin)
- SSBP2 (single stranded DNA binding protein 2)
- TGFBI (transforming growth factor beta induced)
- TLR4 (toll like receptor 4)
- TM4SF1 (transmembrane 4 L six family member 1)
- TMEM176A (transmembrane protein 176A)
- TMEM176B (transmembrane protein 176B)
- TSPAN8 (tetraspanin 8)
- TUBB2A (tubulin beta 2A class IIa)

Down-regulated or lower (41):
ACTA2, AGL, ALDH1A3, ANXA3, AREG, CALD1, CAV1, CCL5, CCN1, CD24, COMP, CXCL10, CXCL11, CYP1B1, DDX17, EGFR, EPHA3, FABP4, FAS, GRB14, IGHD, IGHM, KRT14, KRT17, KRT7,
LAPTM4B, MYO1B, NPIPB3, NR2F1, PGAM1, PHLDA2, PRKAR2B, PTGES, SATB1, SDC2, SET, SFRP4, STAT3, TAGLN, THBS1, WASHC4

Gene list: LJP005 MCF7 3H-geldanamycin-0.37
